MK-8353_HEC-1-A
Homo sapiens, Harmonizome dataset Tahoe Therapeutics Tahoe 100M Perturbation Atlas

MK-8353 perturbation in HEC-1-A cell line (Tahoe Therapeutics)

Set type: drug perturbation
Association: gene-drug perturbation associations by differential expression of gene following drug perturbation
Measurement: gene expression by RNA-seq

Increased expression (100):
HSP90AA1, ALCAM, GBE1, ASPH, GAPDH, FNDC3B, PSD3, PRELID2, RAD51B, IMMP2L, ECT2, HIVEP2, TPM4, GOLGB1, FHIT, LPP, AGAP1, ANXA1, RUNX1, RPS2, SVIL, IGF2BP2, ENO1, MACROD2, WWOX,
UACA, MACC1, DCBLD2, PCSK5, ABTB2, CREB5, RBMS3, VCL, BBX, CD44, TBC1D5, LAMA4, OSBPL10, TANC2, YWHAZ, ERRFI1, ATXN1, TEAD1, BRIP1, IGFBP3, HMGA2, LRBA, HSPD1, EGFR, DSPP,
NEDD4L, ITGA6, BPTF, NCEH1, PPP1R15A, RND3, MYO1E, DIAPH3, PMEPA1, TJP1, UBE2E2, GPRC5A, PATJ, MBNL1, LAMC2, SGMS2, FNIP1, PABPC1, EXOC4, SSH2, LRRFIP1, HSP90AB1, TPM3, TBC1D8, MT2A,
VCAN, SMYD3, LINGO2, LAMC1, HERC4, POTEF, SH3KBP1, MBNL2, MYOF, SET, DARS1, ANO6, DIAPH2, DLC1, FER, ASAP1, CDK13, TES, EXT1, TXNRD1, VMP1, EHBP1, OGDH, CYSTM1, RALGAPA2

Decreased expression (100):
TMSB10, TPT1, EEF2, UBC, HSPA5, PTMA, RPS27A, APP, FLNA, KDM3A, ARL6IP1, MYH9, OGA, MATR3, RPL23, SLC25A36, EIF4A2, FTL, PCBP2, RPS24, RNF145, RLF, MYL12A, LOC112694756, LUC7L3,
YTHDC1, DDX17, MARCHF6, RPL26, HNRNPH1, BRWD1, UBE2D3, LDHA, H3-3B, ZNF292, KHDRBS1, RBM27, PNISR, RPLP1, RBM25, PLEC, EIF4A1, RPL9, MYL12B, RPS29, NPEPPS, TAF1D, WDR45B, TM9SF3, RPL13A,
POLR2A, TMSB4X, CLINT1, RPLP2, PTP4A2, ELF2, S100A6, WSB1, RPL34, RPS19, NUCKS1, RPL19, RPS5, DDX5, RPL32, RPL31, MAP3K2, FUBP1, SENP5, CDC73, NDFIP1, UBE2D2, PUM2, SRSF1, RHEX,
ANKRD28, RAD21, MIS18BP1, SNX4, RASA3, PHIP, POU5F1, GRB2, PTBP2, USP3, RPS11, URI1, GNAS, ACTG1, RTN4, AFF4, SCD, CTNNB1, RPL36A, ELF3, HNRNPL, CCNI, ATP1B1, SEC24B, TNFRSF10B
